# MGAT3

Organism: Homo sapiens
Source: CM4AI KOLF21J CRISPRi Gene Perturbation Atlas, Harmonizome

Up-regulated genes (198):
ABCA8, ACBD4, ACR, ACY3, AGTR1, ANKRD34A, ANKRD63, ANXA1, APOC4, APOH, ARHGEF10L, ARID4A, ARL14, BCL2A1, BHMT2, BIRC6, BPIFC, C1orf232, CA5A, CAPN14, CATSPERE, CBY1, CCDC138, CCDC190, CCDC27,
CCDC38, CCR3, CD27, CD79A, CDH19, CDH5, CDK18, CELF6, CFAP184, CFAP97D2, CHIA, CHRM4, CLEC3A, COL20A1, COPG1, CPSF7, CRYGA, CSRP3, CT55, CYP4B1, DBX2, DHTKD1, DNAJC22, DRD2, DSG1,
DUSP9, EDAR, EMX2, EVI5L, EVPLL, FAM156B, FAM180B, FAM236C, FAM90A12, FCAR, FCER2, FFAR4, FGF10, FOXC1, FOXP3, GABRA1, GABRA6, GARIN6, GC, GFPT1, GJA3, GLP2R, GOLGA7B, GPR173, GRAP2,
GRID2, GSC, GSTM5, GZMM, HCAR1, HDC, HIF3A, HKDC1, HMG20A, HMX3, HOOK1, HSF4, HSPB9, HSPH1, IFITM5, IL2RA, IL31RA, IL4, IRX4, ITGB7, KCNN4, KCNS2, KIDINS220, KLF1, KLK12,
KRT15, LITAFD, LMOD2, LOC124904411, LRRC32, LY6G6C, MAGI2, MAP4, MC5R, MISO1, MORC1, MPO, MS4A4A, MTCL2, MX2, MYADML2, MYO5B, NABP2, NANOS2, NAV2, NDRG1, NHERF4, NPIPA8, NUTM2A, OR11H4,
OR1C1, OR2V2, OR3A1, OR6J1, OR9Q1, OTC, OTOF, PABPC1, PARD6G, PARP15, PHF24, PHOSPHO2, PLA1A, PLAAT4, POLR3C, PPDPFL, PPP3CB, PRB4, PRDM8, PRPS1, PRSS37, PRSS57, PTBP3, PTGFR, PTPN14,
RAB44, RGS4, RNASE13, ROBO4, RPS21, RPS6KA2, RUSC1, S100P, SASH3, SCG2, SELL, SERPINB3, SIGLEC11, SLC15A5, SLC2A5, SLC32A1, SLC6A13, SLCO1C1, SMPX, SP140L, SPDYE2B, SPDYE8, SPO11, SRD5A2, SRMS,
STOML3, TACSTD2, TAS2R3, TAS2R50, TBC1D2, TBX3, TLR4, TMEM132C, TMEM151A, TMEM191B, TMEM212, TMPRSS15, TNR, TRPM5, URAD, UTP20, ZC3H12D, ZDHHC20, ZFP42, ZIC4, ZNF496, ZNF503, ZNF596
